Gene set: TAK-901_A549
Species: Homo sapiens
Database: Harmonizome dataset Tahoe Therapeutics Tahoe 100M Perturbation Atlas
Description: TAK-901 perturbation in A549 cell line (Tahoe Therapeutics)
Set type: drug perturbation
Association: gene-drug perturbation associations by differential expression of gene following drug perturbation
Measurement: gene expression by RNA-seq

Increased expression (100):
- FTH1 (ferritin heavy chain 1)
- AKAP12 (A-kinase anchoring protein 12)
- GAPDH (glyceraldehyde-3-phosphate dehydrogenase)
- VIM (vimentin)
- RPS6 (ribosomal protein S6)
- ANXA2 (annexin A2)
- PDE4D (phosphodiesterase 4D)
- PABPC1 (poly(A) binding protein cytoplasmic 1)
- HSP90AB1 (heat shock protein 90 alpha family class B member 1)
- CRIM1 (cysteine rich transmembrane BMP regulator 1)
- FTL (ferritin light chain)
- IGFBP3 (insulin like growth factor binding protein 3)
- MT2A (metallothionein 2A)
- RPS19 (ribosomal protein S19)
- HSP90AA1 (heat shock protein 90 alpha family class A member 1)
- EEF2 (eukaryotic translation elongation factor 2)
- FNDC3B (fibronectin type III domain containing 3B)
- SRRM2 (serine/arginine repetitive matrix 2)
- RPS3 (ribosomal protein S3)
- EGFR (epidermal growth factor receptor)
- SPTBN1 (spectrin beta, non-erythrocytic 1)
- RPL26 (ribosomal protein L26)
- CA12 (carbonic anhydrase 12)
- AHNAK (AHNAK nucleoprotein)
- RPS17 (ribosomal protein S17)
- ENO1 (enolase 1)
- PKM (pyruvate kinase M1/2)
- FLNB (filamin B)
- TMSB10 (thymosin beta 10)
- DOCK5 (dedicator of cytokinesis 5)
- UACA (uveal autoantigen with coiled-coil domains and ankyrin repeats)
- KYNU (kynureninase)
- PFN1 (profilin 1)
- PRRC2C (proline rich coiled-coil 2C)
- ARHGAP26 (Rho GTPase activating protein 26)
- TXNRD1 (thioredoxin reductase 1)
- VMP1 (vacuole membrane protein 1)
- MYADM (myeloid associated differentiation marker)
- RNF145 (ring finger protein 145)
- ALCAM (activated leukocyte cell adhesion molecule)
- EIF4A1 (eukaryotic translation initiation factor 4A1)
- GRB10 (growth factor receptor bound protein 10)
- RACK1 (receptor for activated C kinase 1)
- CD44 (CD44 molecule (IN blood group))
- HSPD1 (heat shock protein family D (Hsp60) member 1)
- EHBP1 (EH domain binding protein 1)
- RPL18 (ribosomal protein L18)
- LDHA (lactate dehydrogenase A)
- FMNL2 (formin like 2)
- RPL37A (ribosomal protein L37a)
- TPI1 (triosephosphate isomerase 1)
- NPM1 (nucleophosmin 1)
- THSD4 (thrombospondin type 1 domain containing 4)
- RPL12 (ribosomal protein L12)
- RPL32 (ribosomal protein L32)
- ANXA1 (annexin A1)
- LIMCH1 (LIM and calponin homology domains 1)
- MYOF (myoferlin)
- NAP1L1 (nucleosome assembly protein 1 like 1)
- MAP1B (microtubule associated protein 1B)
- AKAP13 (A-kinase anchoring protein 13)
- PDLIM5 (PDZ and LIM domain 5)
- HNRNPA1 (heterogeneous nuclear ribonucleoprotein A1)
- MYO1E (myosin IE)
- DSTN (destrin, actin depolymerizing factor)
- RPL8 (ribosomal protein L8)
- CEMIP (cell migration inducing hyaluronidase 1)
- KIRREL3 (kirre like nephrin family adhesion molecule 3)
- RPL7 (ribosomal protein L7)
- RPS23 (ribosomal protein S23)
- JMJD1C (jumonji domain containing 1C)
- TBC1D8 (TBC1 domain family member 8)
- PTK2 (protein tyrosine kinase 2)
- RPL19 (ribosomal protein L19)
- AXL (AXL receptor tyrosine kinase)
- NDRG1 (N-myc downstream regulated 1)
- YBX1 (Y-box binding protein 1)
- LRPPRC (leucine rich pentatricopeptide repeat containing)
- EFNA5 (ephrin A5)
- TPM3 (tropomyosin 3)
- HNRNPH1 (heterogeneous nuclear ribonucleoprotein H1)
- AKAP9 (A-kinase anchoring protein 9)
- RNF213 (ring finger protein 213)
- RPL23 (ribosomal protein L23)
- ASAP1 (ArfGAP with SH3 domain, ankyrin repeat and PH domain 1)
- MAP7 (microtubule associated protein 7)
- SON (SON DNA and RNA binding protein)
- EIF1 (eukaryotic translation initiation factor 1)
- BPTF (bromodomain PHD finger transcription factor)
- CCDC88A (coiled-coil and HOOK domain protein 88A)
- DST (dystonin)
- IMMP2L (inner mitochondrial membrane peptidase subunit 2)
- TBC1D5 (TBC1 domain family member 5)
- RPS5 (ribosomal protein S5)
- DCBLD2 (discoidin, CUB and LCCL domain containing 2)
- LOC112694756 (uncharaterized LOC112694756)
- RPL11 (ribosomal protein L11)
- SBF2 (SET binding factor 2)
- ATP2B1 (ATPase plasma membrane Ca2+ transporting 1)
- RICTOR (RPTOR independent companion of MTOR complex 2)

Decreased expression (100):
TNFAIP3 SERPINE1 HSPA5 NUAK2 FAT1 EDN1 PTMA BHLHE40 EGR1 ALDH1A1 KLF10 TNFRSF10B TPT1 IER3 ETS1 NRIP1 RPLP1 ABTB2 MDM2 KLF7 S100A6 RIN2 FOSL1 COXFA4L3 HLA-E
ARRDC3 RPL34 MYO10 TMEM263 HLA-B SPAG9 RPS24 NOCT NCOA7 TRIO DGKD HNRNPK PPP1R15B PPP3CA HNRNPA2B1 SCD BTAF1 FGD6 CP FBXO11 ADM QKI STAT1 KCMF1 RPL6
GPCPD1 ELF3 IST1 TRIB1 IRF2BP2 SDC4 RPS6KC1 ISG15 MCL1 ELF2 CSRNP1 GOLT1B IGFBP1 APOL1 PANK2 ISG20 EVA1C ZBTB10 STX5 NPEPPS PMP22 NDFIP1 MANBA TAB2 GCC2
PLCB4 MAP2K1 APOLD1 IFIH1 SRP54 NEDD4L RTN3 CAV1 IPMK RPL38 ZMYND8 XAF1 STAU1 CDCP1 ICAM1 IFITM1 TMBIM1 CPEB4 TMEM41B IFI6 CEP95 HELZ FRS2 PTP4A1 RABGEF1
